Organism: Homo sapiens
Source: Enrichr library Sciplex Drug Perturbation Signatures 2025
Set type: genes differentially expressed after treatment with a drug or compound
Resource: https://jaspar.elixir.no/

Up-regulated or higher (499):
FLNC, PLD3, NLRP1, SMC3, GMPR, PRKDC, NGLY1, NETO2, ANKIB1, KCNH2, AAGAB, RBM26, LOC112694756, EPC1, VHL, ANKRD17, NOL11, CDC45, ESRRB, ZNF169, USP34, TBC1D22A, SEC63, ZFYVE9, KMT2A,
PICALM, EPB41, KDM2B, YEATS2, IKZF1, SUGP2, PNPT1, ZNF440, DENND4A, ZFC3H1, TXNIP, SH3GL1, MOB1B, ZSWIM6, MAP3K5, CHML, PRPS2, TNIK, NF1, HP1BP3, TAF4B, CCDC47, SMCHD1, ZC3H7B, SRRM1,
DCAKD, ZBTB2, USP14, POLD2, ZNHIT1, ANKRD28, TAOK3, EEF2, TUSC3, MTFMT, HBG1, ARID1B, CIZ1, PLIN3, UEVLD, COMMD1, ZMYM4, RUNX1, LARP4B, PARD3B, LYPLA1, FOXRED2, CLASP2, TBC1D5, SUMF1,
USP21, PRR14L, ARRDC3, CERS6, USP32, UBA6, ZNF638, DCP2, ARFGEF1, ZBTB20, PI4KA, REL, TLK1, LGR4, SEPTIN9, RYBP, MYH10, CNOT1, TCERG1, ATP1A4, VIRMA, RSL24D1, DYM, ATAD2B, TP53BP1,
STAT3, TNPO1, U2SURP, KDM6A, KIAA1958, DENND5A, NAE1, SIK3, ACER3, COQ4, MUSK, TMED5, LIN52, AGPS, PIGL, ARHGEF12, TUBA1B, CD46, TTF1, STIM1, FNIP1, NMU, FTL, TMEM267, GNB1,
PKN1, MBNL1, UBE2D3, CLNS1A, CHD7, GCN1, POLR3A, SLC10A7, RNASE3, UBAC1, RPS9, RBM33, AUP1, MYCBP2, CRADD, PRKRIP1, SMAD3, EZH2, ZEB2, SLC25A40, MAP2K2, ZNF106, FNDC3B, LCOR, SAP130,
LRFN4, SLCO2B1, UPF2, MTERF1, SLC25A25, NUMB, CUX1, ZNF217, VPS26A, PPP2R2A, ZNF207, MCU, AGAP3, ANKRD11, DNM2, CMC4, ATP2A2, ADAM10, TCF12, TELO2, MAP3K20, SETD1A, PSPC1, RANBP2, CLTC,
SLC60A2, NR6A1, G3BP2, ATRX, MICAL2, RPL7A, RPS6KA3, KIF1B, PSMA5, MTMR1, BAZ2A, UBE2L3, TMEM131, CSAD, EXOC3, DENND4C, SAMD4A, MKLN1, AARS1, LRPPRC, SLC3A2, HBA1, DAG1, RAB6A, AMMECR1,
CMBL, DNAAF9, UBXN7, PRKAR2A, SOS2, ARL8B, RAI14, LTN1, MAPK1, NCOA6, PACS1, XPO5, GNAS, PPIL2, CEP350, GPATCH8, BTBD9, RPL7, CNKSR3, KMT2C, ADGRL1, FCHO2, CLSPN, SRGN, DHX36,
POLH, HAUS8, NUP205, ARHGAP15, GABRE, RPS24, USP47, BAZ1B, PAPOLA, KPNA1, NIBAN1, SMAP1, FCHSD2, CSTPP1, KDM2A, EPM2AIP1, NBEAL1, OSBPL6, GATAD2A, STAU2, RAPGEF2, CCDC6, RBM41, RACK1, TRAM2,
CDADC1, DMD, RPL23A, ZMYND8, PTPRA, MAP2K1, RREB1, UBR2, SEC24A, SSBP1, SFMBT2, PPHLN1, PGP, POTEF, CBFA2T2, RICTOR, GOLGA4, PSMD1, MANBA, NUP62, VAC14, EPC2, ITFG1, ADAM9, KLHL23,
VPS13B, CDK5RAP2, NEDD4L, BLCAP, KDM1A, LCMT1, UQCRH, KNOP1, ANO6, ZNF83, KHSRP, KDM1B, PDXDC1, ACLY, SNX29, P4HA1, NPRL3, LSM14A, RNF24, KDM3B, ICAM4, PHIP, RMND1, CASP2, FANCA,
SDF2L1, PTPN18, HSP90AB1, SLC35D4, POLK, PRP4K, PSMB2, ARID4A, MACO1, GAB2, ADGRB3, ACBD6, TRIM33, HSPA9, UBE2H, EP300, RAC2, KRI1, ARHGAP21, TEAD1, CD53, HERC1, PPIG, BRWD1, STRN3,
KHDRBS1, NCOR1, PUM1, TMEM192, LUC7L3, CARNMT1, EIF3H, DYNC1LI2, SLC7A11, HSPA5, TOR1AIP2, RBBP6, SERBP1, ENSA, VIM, HLA-E, ASH2L, NOL10, BCR, STON2, GNPDA1, KAZN, CARD11, PPTC7, SMAP2,
ERMP1, GALNT10, TYW1B, ABO, LYRM4, NCOA7, PPP6R3, FBXO11, VMP1, KCNQ5, HIPK2, RPS6KC1, PDCD11, NPC1, ZHX3, CPSF2, HSPD1, RPS3, BTAF1, SP100, TRIM28, SLC25A37, USP49, VCL, SMARCC1,
ARFGEF2, RAB7A, CUL5, CAVIN1, BCAT1, APPBP2, GABRG3, EIF3B, ACTR3, TXLNG, BRK1, NCOA1, ZNF655, DDX55, GAPDH, ANK1, UBR4, EXOC6, ASH1L, CAPZA1, HBG2, DOCK8, PDIA3, ZMIZ1, RTCB,
RAD23B, PIK3CA, MAGT1, SOS1, ACSL3, ST8SIA6, MBNL2, OXA1L, ARHGAP17, ATP11B, GAB3, GLO1, WNT5B, RPLP1, ZNF367, CCNT2, RELN, PI4KB, BRIX1, INTS7, NUP214, RALGAPA1, CNTNAP2, FNBP4, DNAJC1,
CAPN7, CDKAL1, UTP20, SLMAP, MRTFA, MBOAT1, PLCB1, CAB39, MPG, RALY, ACBD3, EVI5, CREM, PRKX, GDAP2, PRRC2A, FAM168A, KDM4C, ARL5A, FLNB, POLR3G, CAPZB, OSTC, VPS41, GMPS,
CYTH3, IQGAP2, AGO3, KIAA0586, RAI1, TBK1, ESYT2, DMXL1, KIFAP3, GDA, CHD1L, MECR, ATL2, CBX5, ARHGAP12, CPEB3, CDYL, PIK3CB, CALR, H2AC6, HBE1, METTL15, DCTN2, STRBP, FKBP5,
BUB3, XPR1, FOXN2, PPP2R5C, F2RL3, ATXN7L1, ZNRF1, EIF3A, POLE, RAB3GAP2, JMJD1C, CDC73, SMIM44, SRPK2, MAP2K5, YIF1B, RPS8, DOCK11, NCAM2, SON, EMSY, RALA, GPATCH2L, PRRC2B

Down-regulated or lower (499):
ABL1 ACACA ACYP2 ADAMTS3 ADGRV1 ADIPOR2 AFF1 AFG1L AGAP1 AGAP6 AGL AGPAT3 AHCY AHCYL1 AHDC1 AIG1 AKAP11 AKAP9 AKIRIN1 AKR1C1 ALDH1A2 ANAPC5 ANKLE2 ANKRD27 ANTXR2
AP1G1 AP3B1 APTX ARAP1 ARCN1 ARG2 ARGLU1 ARHGAP11A ARID3A ARL15 ASAP1 ASF1B ASPH ASPM ATF5 ATF7IP2 ATG7 ATP5MC3 AUH BAZ1A BAZ2B BCAS3 BICD1 BIN3 BIRC6
BLTP2 BLTP3A BMP2K BPTF BRAF BUB1 CANX CAPN2 CCAR1 CCDC137 CCDC57 CCDC7 CCNF CCNI CD164 CD2AP CDC27 CDC42SE2 CDIN1 CDK12 CDK17 CDT1 CELF1 CENPC CEP85L
CFAP161 CFAP251 CHD4 CHMP4B CHST11 CLEC16A CLIC1 CLINT1 CLIP1 CMTM4 CNOT4 COASY COLGALT2 COPG1 COX5A CREB3L2 CRKL CSE1L CTBP2 CTR9 CUL1 CYFIP1 DBT DCAF10 DCAF5
DCAF6 DCHS2 DCTN4 DDX46 DENND1A DESI2 DIAPH1 DIP2B DLG5 DLGAP3 DMXL2 DNAH14 DNAJC7 DNMT3B DSG2 EEA1 EIF1 EIF2S3 EIF3I EIF4G3 EIF5B ELOVL5 ENO1 ENOSF1 ENOX2
ENPP3 EPRS1 EPS15 ERC1 ERI1 ERI3 EXOC2 EZH1 FAF1 FAM13B FAM171A1 FAM193A FAR1 FARSA FASTKD1 FBXL13 FBXO28 FBXO34 FHIT FLT1 FOXJ3 FOXK2 FXYD5 G2E3 GALNTL6
GART GATAD2B GBE1 GFOD1 GFPT1 GIGYF2 GOLGA2 GOLGA3 GON4L GOT2 GPBP1 GTF2IRD1 GTF3C2 GTPBP10 H2BC8 H4C8 HADHA HBZ HEATR1 HERC2 HIVEP1 HMGB1 HMGCS1 HNRNPLL HNRNPM
HPCAL1 HS2ST1 HSP90B1 HSPG2 IARS1 IGF1R IL17RA INSIG1 INTS6 IPO9 IQGAP1 ITGB5 JARID2 KDM5C KIAA0319L KIDINS220 KIF14 KIF20B KIF2A KIF4A KLF3 KLHL18 KMT5B KNL1 KRIT1
KRT8 KTN1 LAPTM4B LARS1 LDLR LIMS1 LIN54 LMAN2 LMBR1 LMLN LMNB1 LPIN1 LRIF1 LRP12 LRPAP1 LRRC4B LRRC8A LTBP1 MACC1 MACF1 MAML2 MAP1B MAP3K2 MAP4K3 MAPK14
MARCHF3 MARCHF7 MARK4 MBD4 MBD5 MCFD2 MCM6 MDN1 MEIS2 MELK MICAL3 MICU1 MITF MON2 MORF4L2 MRPL13 MRPS18B MRPS25 MRPS27 MRTFB MTF2 MTHFD1L MTHFD2 MTREX MTRFR
MYADM MYB MYDGF MYLIP MYO3B MYO9A N4BP2L2 NAA25 NAP1L1 NAV1 NCOR2 NDE1 NFE2L2 NFIA NKTR NLK NOL9 NOP58 NPM1 NRDC NRF1 NSD2 NSUN2 NUCB2 NUCKS1
NUDT5 NUP153 NUP210 NVL OCIAD1 ODF2 OGT OIP5 ORAI2 OSBPL3 OSBPL9 OXR1 PA2G4 PABPC1 PAICS PAIP1 PAN3 PARD3 PARPBP PCDH9 PCED1B PDIA6 PDSS2 PDXK PEAK1
PGRMC2 PHACTR4 PHC3 PHF12 PHF14 PHF19 PHF21A PIP4K2A PITPNM2 PITRM1 PKIB PLCL1 PLEC PLEKHM2 POLA1 POLR2J3 POT1 PPA1 PPIB PPM1G PPP1R12A PPP1R9B PPP2R5A PRAME PRKAA1
PRKAR1B PRPF40A PSMF1 PTGES2 PTK2 PTPRS RAB10 RAB11FIP1 RABGEF1 RAD51B RASSF3 RBM14-RBM4 RBM15 RBM39 RC3H1 RC3H2 RCC1L RCOR1 REEP3 RESF1 RFWD3 RHBDD1 RHOA RHOH RHOT1
RIPOR3 RNGTT RNMT RPL15 RPL18 RPL19 RPL27 RPL34 RPL37 RPL6 RPL8 RPLP0 RPS12 RPS2 RPS27 RSBN1L RUFY2 SACK1A SACK1H SAMD8 SARS2 SBF2 SCAF11 SCAF4 SCAI
SCARB1 SCFD2 SCMH1 SCN9A SDHB SEC61A1 SELENOI SEMA4B SENP7 SETD5 SF3A3 SFSWAP SFT2D2 SFTPA2 SGO1 SIPA1L1 SLC1A5 SLC20A2 SLC25A1 SLC25A12 SLC25A13 SLC25A16 SLC27A5 SLC2A3 SLC35F5
SLC38A1 SLC38A2 SLC6A6 SMARCA4 SMARCA5 SMC5 SMC6 SMYD3 SNX3 SORT1 SPG11 SQLE SSR1 STT3B STXBP5 SUCLG2 SUZ12 TAF1 TASOR2 TBC1D14 TBC1D23 TBC1D8 TBCK TBL1X TCP1
TESK2 TET1 TET3 TFRC TGFB1 THSD4 TIAM2 TIMP1 TK1 TLK2 TM9SF3 TMBIM6 TMEM165 TNKS TNRC18 TNRC6B TOM1L1 TOMM70 TPM4 TPST2 TPT1 TPX2 TRAK1 TRIM13 TRIM24
TRIM4 TRMU TRPC4AP TTC28 TUFM TUT4 TVP23B UBAP2 UBE2D2 UBL4A UBN1 UBR1 UBR3 UBR5 UBTF UCHL5 ULK4 UPF3B UROD USP42 USP48 VDAC2 VEPH1 VPS35 VPS53
VPS8 VTA1 VWDE WASF2 WDR27 WDR44 WIPI1 WRN WWC2 YIPF4 YTHDC2 YWHAB YY1 ZCCHC7 ZDHHC14 ZFPM2 ZNF148 ZNF280B ZNF398 ZNF431 ZNF592 ZNF782 ZRANB3 ZZZ3

Gene set: K562 RIGOSERTIB 10NM 24H
